Set: Nimesulide-61.7 uM in DMSO-Rat-Primary rat hepatocytes-0.67d
Species: Rattus norvegicus
Database: Enrichr library DrugMatrix
Set type: genes differentially expressed in rat or human cells and tissues after a compound
Resource: https://ntp.niehs.nih.gov/drugmatrix/

Up-regulated or higher (292):
Zfand2b, C1qc, Anpep, Ctsl, Arih1, Abcb11, Hadhb, Sdcbp, Ldha, Fcgr3a, Cnih4, Chtopl1, Cd53, Gtpbp2, Eif2s1, Abhd2, Nufip1, Vegfa, Zwint, Eif4ebp1, Rpl10, Lars1, Rpl10a, Yae1, Lcn2,
Myh9, Nob1, Uba2, Rpp14, Vdac2, Rpf2, Ntmt1, Rab6a, Tpm4, Slc20a1, Pgam1, Bag2, Mrpl9, Klf4, Lamtor1, Tsc22d2, Il1rap, Uap1l1, Eif5, Atp6v1f, Sdf2l1, Maml3, Ddx50, Vps11, Rab11fip5,
Ybx3, Armcx3, Pdrg1, Acy1, Hmox1, Dnase2b, RGD1563521, RT1-Da, Nop53, Oser1, Snrnp27, Manf, Runx1, Usp18, Picalm, Apoa5, Rps15, Tln1, Timcc, Npm1, Atp6v0b, Prpf39, Cnot7, Atf3, Spcs3,
Ndel1, Smox, Sars1, Paox, Anxa5, Grn, Ssx2ip, Gabarap, Rpl21, Gdf15, RGD1565157, Ube2j1, Aard, Steap3, Arfrp1, Kcna2, Tgif1, LOC103690178, C1qb, Cycs, Klf6, Smim14, Shmt2, Mapk6, Enc1,
Asns, Eif2s2, Gadd45a, Hikeshi, Lmcd1, Commd8, Golga4, Nid2, Ccng1, Timm10, Zfp219, Lsm14a, LOC100912041, Hspb8, Nop58, Iars1, Rybp, Vps37a, Mthfd1l, Tent2, Eif3g, Psat1, Slc3a2, Pawr, Use1,
Wtap, Pgk1, Ctss, Cav1, Mgat4b, Fhl2, Lilrb4, Lrrfip1, Cdv3l1, Adm, LOC498277, Zfp36l2, Tceal9, Pfdn5, Mef2a, Plaa, Col4a1, Zranb2, Egln1, Dot1l, Slc38a2, Ivns1abp, Vmp1, Ero1a, Map2k1,
Cnn3, Mthfd2, Polr1h, Cd63, Sms, Wdfy1, Casp4, Flna, Chac1, Pmpca, Btg2, Gstp1, Pttg1ip, Rps6, Pitrm1, Cstb, Ppp1r15a, Fam76a, Cad, Dnttip2, Trappc13, Glmp, Zcchc7, Mat2b, Pdlim5,
Slc16a3, Rnf2, Tbce, Zeb1, Acta2, Ap1ar, Pole4, Cops4, Dpp7, Cdkn1a, Fip1l1, Tgm2, Cd74, C1qbp, Ifrd1, Bri3, Rnh1, Cyp26b1, Dohh, Vps36, Sc5d, Ube2b, Snx5, Slc17a5, Hspa5,
Tyrobp, Adh1c, Adss2, Ugp2, Fosl1, Rnps1, B3galnt1, P4hb, Dennd5a, Btg3, Nsa2, Hbs1l, Dclre1a, Rack1, Rnf217, Lgals3, P4ha2, Cfap141, Slc2a1, Akr1b15, Vldlr, Lrrfip2, Plin3, Pim1, Pdgfa,
Puf60, Slc16a6, Casp7, Litaf, Nupr1, Wars1, Ninj1, C1qa, Srsf11, Atp6v1c1, Atp6ap2, Ccn2, Ndrg1, Pum3, G0s2, Wdr12, Dnajb9, Ccl6, Ipo7, Stbd1, Stk10, Arfgap3, Ostf1, Hnrnpa1, Dstn,
Naxd, Wbp2, Tmod3, Copa, Fyttd1, Kank1, Zfp330, Tes, Arv1, Gpnmb, Gdi2, Wdr54, Bzw1, Cnppd1, Kdelr2, Abi1, Msmo1, Osbp, Tecpr1, Fkbp1a, Nme6, Pmvk, Dsp, Mrps18b, Pdk1,
Dusp2, Fermt2, Septin9, Atp2b1, Pelo, Gars1, Arl8b, Cdc50a, Acta1, Ccdc86, Kansl2, Pnrc2, Zfp36l1, Clcc1, Npc2, Hip1r, Ccnl1

Down-regulated or lower (308):
Uxt Azgp1 Rab5if Mtarc2 Swi5 Apoa1 Immt Rnf10 Tmem205 Tsen34 Apoa2 Tardbp Psma5 LOC685548 Lcat Pkdcc Cops6 Cyp3a23-3a1 Hadh Ube2r2 Palm2akap2 Psmb9 Rnase4 Psme2 Itm2c
Sfpq Hnrnpm Gbe1 Ndufa3 Psmb3 Ptpn11 Gsta2 Arf4 Psmb2 Rpl32 Grhpr Cib1 Ephx1 Rraga Slc40a1 Arhgap8 Serpinb9 Tubb4b Nrep Pon2 Tgoln2 Copz1 Mrpl28 Rbis Clu
Tceal8 Cyp2e1 Rida Ca3 Tm9sf2 Ubl3 Khk LOC120102456 Psmb4 Atp5mc3 Selenop Spp2 Tars1 Sod1 Ebpl Sar1b Glyatl2 Prdx1 Osgin1 Psme1 Cdh1 C13h1orf115 Tagln2 Tuba1b Cyp2f4
Hspa8 Atp5mc1 Coa5 Mrpl16 Sox4 Akr1a1 Stmp1 Tst Snrpb Mdh2 Ppp2cb Sub1 Tcp1 Plbd2 Tmed9 RGD1564906 Slc4a4 Tmed7 Nherf1 Cr1l Cyp1a2 Acadm Creg1 Ndufb7 Slc31a2
Ilk Mgmt Ndufa5 Cyp2c6 Tmem176a Pdia3 Vtn Cnp Ndufb5 Psmb10 Rnf130 Atp5po Psma6 Nqo1 Gstm1 Gsta3 Dynll1 Pacc1 Calm3 Nipsnap3a Cxcl9 Cyp3a18 Glul Cdh17 Mfge8 Hmgn1
Mpnd Zfand6 Psmd6 Adi1 Nme3 S100a10 Ccl2 Tmem128 Apoe Serpina3c Ei24 Armc10 Lsr Rpl29 Bnip3l Esd Gamt Dnpep Hsd17b6 Mif Selenof Mpc1 Rbbp7 Hspe1 Slc22a18
Aldh3a2 Psma1 Itih3 Sult1e1 Tmem14c Tpt1 Atp5f1c Hp Pgrmc1 UGT1A6 Nsdhl Rarres2 Srd5a1 Pnp Cd1d1 Snw1 Txn1 Sh3bgr Ndufs7 Myadm F10 LOC100910973 Hsbp1 C4bpb Cfi
Manba Ankrd13c Alg5 Alad Mrps12 Cdipt Ndufb8 Calm2 Atp5mf Psme4 Atp5f1a Rps17 Lurap1l Tmem223 Rbp1 Tubb5 Adtrp Decr1 Lamtor2 Pigr Msrb1 Serping1 Pts Skap2 Plpp2
Nipsnap1 Dhrs1 Perp Rps3a Rnls Nfe2l2 Mgst1 Ugt2b15 Stx4 Trak2 Selenbp1 Cideb Irf1 Sft2d2 Mrpl41 Cpb2 Rpl39 Tram1 Alcam Park7 Ttc13 Dram2 Arl6ip5 Ctnnal1 Apcs
Snrpel1 Acaa2 LOC120101643 Mal2 Akr7a3 Tmem134 Uqcrh Lhpp Hmgn3 Carhsp1 Gstt3 Atp5f1d Hnrnpk Pah Psmc2 Cxcl16 Minpp1 Cxcl1 Tm4sf4 Rps20 LOC100125365 HSD3B Cavin3 Bsg Acadl
Timm23 Ptgr1 F5 Pon1 Cdo1 Echdc2 Eci3 St3gal6 Dpp4 Urah Cyb5a Slc39a4 Urod Pbld1 Gypc Gnb1 Usp3 C3 Gusb Prdx2 Sult1a1 Mrpl18 Agrn Rab17 Mpp1
Pyroxd2 Ube2z Sptbn1 Proc Mxd4 Enpp3 Cxcl11 Stap2 Fabp1 Phlda3 Cyp2c22 Serpina10 Nlgn2 Rps11 Fam162a Psma2 Serbp1 Guk1 Ak3 Nme1 Ang Auh Ube2l6 Acadvl Smpd1
Psma4 Bcap31 Stard10 Mgat1 Shfl C5h1orf174 Atp5pb
